# CPC006 HCT116 6H-arachidonyl trifluoro-methyl ketone-80.0

Organism: Homo sapiens
Source: Enrichr library LINCS L1000 Chem Pert
Set type: genes differentially expressed after treatment with a drug or compound
Resource: https://clue.io/

Up-regulated or higher (181):
AASS, ABHD2, ACSF2, ACTG1, ADCY2, ADCYAP1, ADH5, ADRA1A, AKAP8L, ALDOB, ALG8, AMT, AMZ2, ANKRD12, ANXA2P1, ANXA2P2, AP1M2, APMAP, APOE, AQP1, ARID4B, ARL2BP, ARL4C, ASB4, ASCC1,
ASIC2, ASRGL1, ASXL2, ATAD2, ATG9A, ATP13A1, ATP2B3, AURKA, B9D2, BATF, BBS4, BCLAF1, BRD3OS, BSPRY, C11ORF48, C11orf71, C2CD5, C6orf62, CACTIN, CAPN10, CAPZA2, CASKIN2, CASP1, CCDC59, CCHCR1,
CCKAR, CCL25, CCND1, CD81, CDC14B, CDHR1, CENPS, CEP68, CEP72, CEP76, CIB2, CLCN7, CLCNKB, CLN3, CLU, CMAS, CNOT8, CNTN1, COL1A1, CREB3L1, CRY2, CRYGA, CRYGB, CRYGC, CTNS,
DCAF10, DCTD, DDX18, DGCR11, DICER1, DNAI2, DNAJC4, DPM2, DSG2, DTL, DTX3, EDEM3, EHMT1, ENPP1, ENSA, EP300, EPOR, ERLIN1, ESR1, FAM168B, FBL, FBXL12, FOXC2, FTSJ1, G6PC2,
GREM2, GULP1, HEBP1, HEMK1, HLA-DRA, HLF, HLTF, HMBS, HNF4A, HNF4G, HNRNPA3, HNRNPF, HOMER2, HSD17B11, HSP90B1, HSPH1, IFNA2, IFT81, IL6ST, ING1, INHBE, ISOC1, ITGB5, ITGB6, JUN,
KCNMA1, KIF5C, LAMA1, LAP3, LINC00115, LOXL1, LPCAT4, MAIP1, MBNL2, MELK, MIA2, MNAT1, MPC2, NABP1, NAXD, NPM1, NPRL3, NPTN, NPTX1, NR3C1, NREP, NUDT7, PHGDH, PKP3, PLCE1,
PNLIPRP2, POLE2, PTK2B, PTPN22, PTPRF, RAP2A, RARB, RBMX, RETREG2, RITA1, SLC27A3, SMC1A, SNCA, SPACA9, STX1A, SYNGR3, TCF12, TMEM230, TMEM258, UBE2C, UBQLN2, UTP14A, VWA7, WDR26, ZC3H7B,
ZNF329, ZNF586, ZSCAN5A, ZSWIM1, ZWILCH, ZWINT

Down-regulated or lower (68):
- RPL31 (ribosomal protein L31)
- LINC01565 (long independently transcribed non-coding RNA 1565)
- WASHC3 (WASH complex subunit 3)
- LBP (lipopolysaccharide binding protein)
- BRD4 (bromodomain containing 4)
- CCZ1 (CCZ1 vacuolar protein trafficking and biogenesis associated)
- EGFR (epidermal growth factor receptor)
- DSP (desmoplakin)
- AKT2 (AKT serine/threonine kinase 2)
- AIF1 (allograft inflammatory factor 1)
- CADM4 (cell adhesion molecule 4)
- ASB1 (ankyrin repeat and SOCS box containing 1)
- CLEC1B (C-type lectin domain family 1 member B)
- EFHD1 (EF-hand domain family member D1)
- NR3C1 (nuclear receptor subfamily 3 group C member 1)
- ADAM22 (ADAM metallopeptidase domain 22)
- MTCL1 (microtubule crosslinking factor 1)
- RBM6 (RNA binding motif protein 6)
- YBX3 (Y-box binding protein 3)
- RABEPK (Rab9 effector protein with kelch motifs)
- FZD7 (frizzled class receptor 7)
- PAK6 (p21 (RAC1) activated kinase 6)
- TLE6 (TLE family member 6, subcortical maternal complex member)
- ALDH18A1 (aldehyde dehydrogenase 18 family member A1)
- APOA1 (apolipoprotein A1)
- MDN1 (midasin AAA ATPase 1)
- HAVCR1 (hepatitis A virus cellular receptor 1)
- OXCT1 (3-oxoacid CoA-transferase 1)
- DTNA (dystrobrevin alpha)
- ZNF862 (zinc finger protein 862)
- HAP1 (huntingtin associated protein 1)
- DAXX (death domain associated protein)
- ARPP19 (cAMP regulated phosphoprotein 19)
- TLE1 (TLE family member 1, transcriptional corepressor)
- CD68 (CD68 molecule)
- CHD3 (chromodomain helicase DNA binding protein 3)
- PCM1 (pericentriolar material 1)
- ALDOA (aldolase, fructose-bisphosphate A)
- HSPA13 (heat shock protein family A (Hsp70) member 13)
- KIF22 (kinesin family member 22)
- HLA-DMA (major histocompatibility complex, class II, DM alpha)
- LHCGR (luteinizing hormone/choriogonadotropin receptor)
- KCNK7 (potassium two pore domain channel subfamily K member 7)
- DCAF7 (DDB1 and CUL4 associated factor 7)
- ELK4 (ETS transcription factor ELK4)
- RUVBL1 (RuvB like AAA ATPase 1)
- IGF2R (insulin like growth factor 2 receptor)
- KCND3 (potassium voltage-gated channel subfamily D member 3)
- ZNF83 (zinc finger protein 83)
- B4GALT1 (beta-1,4-galactosyltransferase 1)
- ANKRD46 (ankyrin repeat domain 46)
- CHIC2 (cysteine rich hydrophobic domain 2)
- STAT5B (signal transducer and activator of transcription 5B)
- SPAG7 (sperm associated antigen 7)
- BHLHE40 (basic helix-loop-helix family member e40)
- CCP110 (centriolar coiled-coil protein 110)
- CTDSPL (CTD small phosphatase like)
- HTR5A (5-hydroxytryptamine receptor 5A)
- ZNHIT2 (zinc finger HIT-type containing 2)
- GABRR2 (gamma-aminobutyric acid type A receptor subunit rho2)
- ZNF821 (zinc finger protein 821)
- CHRNG (cholinergic receptor nicotinic gamma subunit)
- CRK (CRK proto-oncogene, adaptor protein)
- TOR1AIP1 (torsin 1A interacting protein 1)
- ATF4 (activating transcription factor 4)
- ARHGAP26 (Rho GTPase activating protein 26)
- CHL1 (cell adhesion molecule L1 like)
- ALDH9A1 (aldehyde dehydrogenase 9 family member A1)
